Ring-Finger Amplification Shp-1 Poor GSE107980 1
Homo sapiens, Enrichr library RNAseq Automatic GEO Signatures Human

Study: GSE107980
Set type: genes differentially expressed between conditions of a GEO RNA-seq study

Up-regulated or higher (250):
HOXB7, CDC42BPG, BTG2, ZBTB4, MYO9B, PCLAF, CCDC88C, RXRB, RRBP1, EPDR1, TBC1D10B, TLE5, GYS1, HSPD1, H2BC5, ZNF766, TACC3, DDB2, WBP11, ZNF544, COX15, DHFR, SLC27A6, ZSWIM9, C21orf58,
NUDT3, NUSAP1, NUDCD3, BIRC5, PRMT6, SKI, GPI, TRAF3, CEP20, PAFAH1B2, PTPN11, KIF1C, AURKB, HMGB2, CENPBD1P, CEMIP, PCK2, ZNF184, ARHGEF39, BCL2L13, WWP2, HSDL2, ARHGAP19, EFCAB14, PPARA,
ZNF160, AHRR, PPT1, CDK14, MLEC, ZKSCAN1, GXYLT1, NUMA1, EIF3F, STX12, DPY19L1, CIT, PTGR3, FGFR3, SKA2, PFKL, COQ7, ADCY9, COL4A4, SRD5A1, BBC3, ZCCHC24, SUMF1, PEG10, ZNF618,
CAMLG, STK40, PRR11, TBC1D9B, DENND11, ERLIN2, ADAMTS2, MFN1, ZSCAN2, MESD, KLHDC10, HOXB6, RAB11FIP1, ARHGAP18, KCTD20, STK35, HFE, MEGF6, STAT3, ENSA, MAP4K4, PIR, BICD2, NSF, ZNF134,
STK38, ADAM15, IGFBP3, NCOR2, ZNF680, ACTA2, KDM2A, ZNF112, PANK1, CIRBP, LMNB2, ZBED4, TPM4, SLC9D1, ZNF33B, CCNB2, ZNF91, KLF7, HOXA9, ZNF845, NCAPD2, PSKH1, PRODH, SMC1A, WBP4,
RDH5, HR, PLCD3, PATL1, HABP4, HDAC1, PERP, ZFP90, PPP1R18, CBX6, MSL1, GTF2H3, PPP1R14B, RARG, PLA2G12A, PAN2, KDM2B, PGAM1, ZKSCAN2, RNF144A, LYPD6, COL6A2, FKBP3, ZNF761, PALM3,
C8orf58, LRRC57, OTUD3, BMS1, SEC31B, PODXL, FNBP1, SMARCE1, DENR, TOB2, TAF15, TSHZ1, SETD7, TNXB, ZFTA, MRFAP1, ZCCHC3, SMARCD1, ZNF317, MYH14, NR6A1, RAD23A, SDC4, ABCC2, ZNF227,
CASP7, GLE1, PRDX4, MAP3K4, FN1, DHTKD1, PBX2, COL9A3, NUDT15, PGPEP1, SLX1B, LONP1, ZDHHC16, TXNDC12, DLG3, PCDH7, GOLGA2, BCL7A, ZNF721, INPP5D, ACAD10, CHD3, G3BP2, BCL2L2, ZNF468,
CTB-50L17.10, ZNF616, NDUFS2, KHNYN, FGF19, HMG20B, NES, ITGA9, RAC1, CCDC32, LRP1, KLHDC3, MKNK2, TENT4A, UBE2C, GANAB, MAP3K9, SIPA1L1, XPC, ARID3A, POLR2D, TNFRSF10D, LOC102724594, UNKL, CENPF,
DCAF6, ME1, MYO1D, RPL26L1, ZNF629, ZNF765, TRIOBP, MEX3A, SMARCC1, OGFR, MEX3D, TTPAL, S100A14, DENND5A, KIF4A, VAT1, INCENP, IFT52, ZW10, SHTN1, C1QTNF6, ZNF480, MIMS2, ZBTB5, ESPL1

Down-regulated or lower (250):
ABHD12B, ABHD6, ADGRE2, AK6, ALYREF, ANXA1, AP1G1, APOBEC3B, ARL1, ARL6IP5, ASAH1, ATMIN, ATP2A2, BCAR3, BDNF, BLMH, BTF3L4, BZW2, C12orf75, C1orf226, CA2, CACNA2D2, CALB2, CBX1, CCDC86,
CCN2, CCND1, CCNE1, CCNJ, CD276, CD55, CDC42, CDIPT, CDKN1A, CDKN3, CENPH, CERK, CFL1, CITED2, CIZ1, COBL, COPB2, COX14, CPA4, CTDNEP1, CTDSPL, CTNNAL1, CYSTM1, DAB2, DBF4,
DDX47, DKK1, DNAJC11, DOLK, DOLPP1, DUSP4, DUSP6, E2F6, ECHDC1, EFNA3, EIF5B, ELAC2, ELMO2, EMC8, EPS15L1, ERGIC2, ESYT2, EVI5, F2RL1, FAM204A, FBLN5, FCF1, FGFRL1, GABRP, GDI2,
GOLGA5, GPD1L, GPR137B, GPRC5A, GPX4, GRAMD2B, GRPEL1, H2AZ1, HAS3, HHLA1, HPCAL4, HSPA4, HSPH1, HTR7, ICAM1, ID1, ID2, IFRD2, IL4R, IRAK1, ITGA2, ITGA3, ITGB5, ITPRIP, KCTD5,
KIAA0040, KIFBP, KLF4, KPNA6, KRT18, KRT23, KRT8, KRTAP2-3, LAPTM4B, LEPROTL1, LITAF, LMX1B, LOXL2, LRRFIP2, LRRK1, MAP3K5, MBOAT1, MCFD2, MCL1, MED21, MED8, METTL23, MGST1, MICB, MNAT1,
MOSPD1, MRPL20, MRS2, MTFMT, MYD88, MYH10, MYORG, NAPA, NCEH1, NIPSNAP1, NR2F6, NSDHL, NT5E, NUP188, OAF, OASL, OAT, PAK1IP1, PDCD6, PGD, PIP4K2A, PITRM1, PLEK2, PLEKHA3, PMP22,
PNPT1, PPARG, PRDM4, PRKACA, PRPS1, PSMD14, PSME3, PTGFRN, QRICH1, RAB3IL1, RABEP1, RAPGEF1, RBM24, RCL1, REXO2, RFFL, RFK, RFLNB, RITA1, RNF103, RNF128, RNF220, RNF6, RPL30, RRAS2,
RRN3, RTKN, RTRAF, SACM1L, SCAMP2, SCGB3A2, SELENOF, SELENOT, SERPINB1, SGCE, SHROOM3, SIGMAR1, SIRAL1, SLC17A5, SLC1A1, SLC20A1, SLC25A13, SLC35D2, SLC35F2, SLC41A1, SLC44A3-AS1, SLC7A5, SMARCD2, SNAP29, SNAPIN,
SNX27, SOCS2, SPIN1, SPRED2, SRP72, STARD3NL, STX18, SUCLG2, SUSD2, TANK, THUMPD1, TM2D2, TMEM126A, TMEM14B, TMEM14C, TMEM158, TMEM209, TMEM64, TNFRSF12A, TNFRSF6B, TNPO3, TNS4, TOMM34, TOP2B, TPRG1L,
TPST1, TRUB2, TSPAN5, TSR3, TUBB4B, TWF1, TWNK, TXNDC11, U2AF2, UBE2Q1, UBQLN1, UGT8, ULBP1, UPP1, USP25, UTP15, VTA1, VWA5A, WBP1L, WDFY1, WDR77, WWC3, XPO6, YBX3, ZNFX1
